BRD-K67010098_-666_HEPG2_6.0_h_10.0_um
Homo sapiens, Harmonizome dataset LINCS L1000 CMAP Signatures of Differentially Expressed Genes for Small Molecules

Set type: small molecule perturbation
Association: gene-small molecule associations by differential expression of gene following small molecule perturbation
Measurement: gene expression by L1000 assay

Increased expression (47):
- 1060P11.3
- ADO (2-aminoethanethiol dioxygenase)
- BASP1 (brain abundant membrane attached signal protein 1)
- BEX1 (brain expressed X-linked 1)
- CCL19 (C-C motif chemokine ligand 19)
- CCND1 (cyclin D1)
- CCR7 (C-C motif chemokine receptor 7)
- CLIC4 (CLIC family member 4)
- CLU (clusterin)
- CPS1 (carbamoyl-phosphate synthase 1)
- CXCL14 (C-X-C motif chemokine ligand 14)
- DDX3Y (DEAD-box helicase 3 Y-linked)
- DSP (desmoplakin)
- FOLH1 (folate hydrolase 1)
- FYB1 (FYN binding protein 1)
- GSTZ1 (glutathione S-transferase zeta 1)
- HAL (histidine ammonia-lyase)
- HES1 (hes family bHLH transcription factor 1)
- IKZF1 (IKAROS family zinc finger 1)
- KCNN2 (potassium calcium-activated channel subfamily N member 2)
- KRT7 (keratin 7)
- LAMP5 (lysosome associated membrane protein 5)
- MAP7 (microtubule associated protein 7)
- MARCKSL1 (MARCKS like 1)
- NAT1 (N-acetyltransferase 1)
- NEAT1 (nuclear paraspeckle assembly transcript 1)
- PCLAF (PCNA clamp associated factor)
- POLR2K (RNA polymerase II, I and III subunit K)
- PPIF (peptidylprolyl isomerase F)
- QPCT (glutaminyl-peptide cyclotransferase)
- RAB9A (RAB9A, member RAS oncogene family)
- S100A12 (S100 calcium binding protein A12)
- S100P (S100 calcium binding protein P)
- SELL (selectin L)
- SIAH2 (siah E3 ubiquitin protein ligase 2)
- SLC27A2 (solute carrier family 27 member 2)
- SMS (spermine synthase)
- SORD (sorbitol dehydrogenase)
- SOX9 (SRY-box transcription factor 9)
- TACSTD2 (tumor associated calcium signal transducer 2)
- TBC1D4 (TBC1 domain family member 4)
- TCN1 (transcobalamin 1)
- TFF1 (trefoil factor 1)
- TFF3 (trefoil factor 3)
- TSPAN8 (tetraspanin 8)
- UBE2A (ubiquitin conjugating enzyme E2 A)
- XPO7 (exportin 7)

Decreased expression (53):
ATP2A2, CAV1, HILPDA, VWF, SULF1, CDC42BPA, EFEMP1, DCHS1, ACKR3, WT1, ADH1B, UCHL1, PAPSS2, RGCC, EEF1A2, ALDH1A2, ARMCX2, SUSD4, EPHA4, TFPI2, GATA6, TACC2, FXYD6, G0S2, PEG3,
MEIS2, SERPING1, FHL1, CD52, H2BC5, NEB, XIST, GPX3, ATP2B4, AEBP1, AKR1B10, CAP2, RARRES2, HSPA2, IGFBP2, SHB, LOC100505650, PPP1R3C, CAV2, TNNT1, CPE, MGP, VTCN1, EIF5A, SLC38A1,
CHRDL1, FGFBP1, RBP4
